# CPC014 A549 6H-BRD-U86922168-10.0

Organism: Homo sapiens
Source: Enrichr library LINCS L1000 Chem Pert
Set type: genes differentially expressed after treatment with a drug or compound
Resource: https://clue.io/

Up-regulated or higher (126):
- ATP2C1 (ATPase secretory pathway Ca2+ transporting 1)
- UBQLN2 (ubiquilin 2)
- CALM1 (calmodulin 1)
- CD33 (CD33 molecule)
- MPC2 (mitochondrial pyruvate carrier 2)
- COBL (cordon-bleu WH2 repeat protein)
- DKK3 (dickkopf Wnt signaling pathway inhibitor 3)
- TLCD3A (TLC domain containing 3A)
- LAP3 (leucine aminopeptidase 3)
- ACO2 (aconitase 2)
- HNF4G (hepatocyte nuclear factor 4 gamma)
- CDADC1 (cytidine and dCMP deaminase domain containing 1)
- NPR2 (natriuretic peptide receptor 2)
- PRKAR1B (protein kinase cAMP-dependent type I regulatory subunit beta)
- RHOV (ras homolog family member V)
- DDIT4 (DNA damage inducible transcript 4)
- GTF2E2 (general transcription factor IIE subunit 2)
- PNLIPRP2 (pancreatic lipase related protein 2 (gene/pseudogene))
- GTSE1 (G2 and S-phase expressed 1)
- PMP22 (peripheral myelin protein 22)
- ARSD (arylsulfatase D)
- CD59 (CD59 molecule (CD59 blood group))
- COL2A1 (collagen type II alpha 1 chain)
- BAP1 (BRCA1 associated deubiquitinase 1)
- PCK2 (phosphoenolpyruvate carboxykinase 2, mitochondrial)
- CACNG5 (calcium voltage-gated channel auxiliary subunit gamma 5)
- DMD (dystrophin)
- PWP1 (PWP1 homolog, endonuclein)
- COPZ2 (coat protein complex I subunit zeta 2)
- JPT2 (Jupiter microtubule associated homolog 2)
- ATF5 (activating transcription factor 5)
- CXCR3 (C-X-C motif chemokine receptor 3)
- CCR9 (C-C motif chemokine receptor 9)
- GULP1 (GULP PTB domain containing engulfment adaptor 1)
- CD3G (CD3 gamma subunit of T-cell receptor complex)
- ABCF2 (ATP binding cassette subfamily F member 2)
- PKP3 (plakophilin 3)
- ARHGAP33 (Rho GTPase activating protein 33)
- CA14 (carbonic anhydrase 14)
- TSKU (tsukushi, small leucine rich proteoglycan)
- EN1 (engrailed homeobox 1)
- JADE2 (jade family PHD finger 2)
- NPRL2 (NPR2 like, GATOR1 complex subunit)
- CISD1 (CDGSH iron sulfur domain 1)
- GNAT1 (G protein subunit alpha transducin 1)
- AGK (acylglycerol kinase)
- KCTD5 (potassium channel tetramerization domain containing 5)
- ATP2B3 (ATPase plasma membrane Ca2+ transporting 3)
- PAN2 (poly(A) specific ribonuclease subunit PAN2)
- NR2F6 (nuclear receptor subfamily 2 group F member 6)
- EDA (ectodysplasin A)
- IVNS1ABP (influenza virus NS1A binding protein)
- P4HTM (prolyl 4-hydroxylase, transmembrane)
- KRT10 (keratin 10)
- CSNK2A1 (casein kinase 2 alpha 1)
- HOMER2 (homer scaffold protein 2)
- ATPAF2 (ATP synthase mitochondrial F1 complex assembly factor 2)
- HDAC6 (histone deacetylase 6)
- ATP11A (ATPase phospholipid transporting 11A)
- BOP1 (BOP1 ribosomal biogenesis factor)
- ASIC2 (acid sensing ion channel subunit 2)
- GAPDH (glyceraldehyde-3-phosphate dehydrogenase)
- PCM1 (pericentriolar material 1)
- SPACA9 (sperm acrosome associated 9)
- GABRB3 (gamma-aminobutyric acid type A receptor subunit beta3)
- FGF5 (fibroblast growth factor 5)
- NABP1 (nucleic acid binding protein 1)
- FBXL12 (F-box and leucine rich repeat protein 12)
- APEH (acylaminoacyl-peptide hydrolase)
- TAF1A (TATA-box binding protein associated factor, RNA polymerase I subunit A)
- ALDH7A1 (aldehyde dehydrogenase 7 family member A1)
- CT62 (cancer/testis associated 62)
- ATXN7L1 (ataxin 7 like 1)
- C11orf71 (chromosome 11 open reading frame 71)
- AMDHD2 (amidohydrolase domain containing 2)
- HS2ST1 (heparan sulfate 2-O-sulfotransferase 1)
- HBB (hemoglobin subunit beta)
- ALDOC (aldolase, fructose-bisphosphate C)
- PSMD9 (proteasome 26S subunit, non-ATPase 9)
- PTK2B (protein tyrosine kinase 2 beta)
- CCND2 (cyclin D2)
- EI24 (EI24 autophagy associated transmembrane protein)
- PPIL2 (peptidylprolyl isomerase like 2)
- SLC5A6 (solute carrier family 5 member 6)
- CACNG4 (calcium voltage-gated channel auxiliary subunit gamma 4)
- KIF20A (kinesin family member 20A)
- CASP6 (caspase 6)
- CEP85 (centrosomal protein 85)
- HCG4B (HLA complex group 4B)
- PRCP (prolylcarboxypeptidase)
- BAG4 (BAG cochaperone 4)
- CHD7 (chromodomain helicase DNA binding protein 7)
- CYP4A11 (cytochrome P450 family 4 subfamily A member 11)
- TMCO1 (transmembrane and coiled-coil domains 1)
- RAC2 (Rac family small GTPase 2)
- NPC1 (NPC intracellular cholesterol transporter 1)
- GINS2 (GINS complex subunit 2)
- CARMIL1 (capping protein regulator and myosin 1 linker 1)
- GRM5 (glutamate metabotropic receptor 5)
- CALU (calumenin)
- CCDC59 (coiled-coil domain containing 59)
- CHD8 (chromodomain helicase DNA binding protein 8)
- CCDC25 (coiled-coil domain containing 25)
- ARHGAP35 (Rho GTPase activating protein 35)
- UTP14A (UTP14A small subunit processome component)
- DENR (density regulated re-initiation and release factor)
- SYK (spleen associated tyrosine kinase)
- ASMT (acetylserotonin O-methyltransferase)
- ANGPTL2 (angiopoietin like 2)
- NOS3 (nitric oxide synthase 3)
- BCLAF1 (BCL2 associated transcription factor 1)
- DCT (dopachrome tautomerase)
- QKI (QKI, KH domain containing RNA binding)
- CD4 (CD4 molecule)
- DSG2 (desmoglein 2)
- CA4 (carbonic anhydrase 4)
- GLP2R (glucagon like peptide 2 receptor)
- HFE (homeostatic iron regulator)
- PMPCA (peptidase, mitochondrial processing subunit alpha)
- SMNDC1 (survival motor neuron domain containing 1)
- ANKRD10 (ankyrin repeat domain 10)
- TRIM13 (tripartite motif containing 13)
- APOF (apolipoprotein F)
- NOX4 (NADPH oxidase 4)
- RARB (retinoic acid receptor beta)
- FBXW10B (F-box and WD repeat domain containing 10B)

Down-regulated or lower (76):
- SYT11 (synaptotagmin 11)
- CTRB2 (chymotrypsinogen B2)
- CPNE3 (copine 3)
- ZPBP (zona pellucida binding protein)
- FPGS (folylpolyglutamate synthase)
- SOD2 (superoxide dismutase 2)
- ZNF83 (zinc finger protein 83)
- PPID (peptidylprolyl isomerase D)
- DPY19L2P2 (DPY19L2 pseudogene 2)
- SLC38A7 (solute carrier family 38 member 7)
- CD84 (CD84 molecule)
- LMF2 (lipase maturation factor 2)
- KCNK7 (potassium two pore domain channel subfamily K member 7)
- ZNF821 (zinc finger protein 821)
- LOC100508797
- DYNC1LI2 (dynein cytoplasmic 1 light intermediate chain 2)
- CD8A (CD8 subunit alpha)
- IDUA (alpha-L-iduronidase)
- SHTN1 (shootin 1)
- ASB4 (ankyrin repeat and SOCS box containing 4)
- HSPH1 (heat shock protein family H (Hsp110) member 1)
- IGHM (immunoglobulin heavy constant mu)
- HAVCR1 (hepatitis A virus cellular receptor 1)
- SYTL2 (synaptotagmin like 2)
- ANAPC5 (anaphase promoting complex subunit 5)
- IDH1 (isocitrate dehydrogenase (NADP(+)) 1)
- SLC30A10 (solute carrier family 30 member 10)
- ZNF586 (zinc finger protein 586)
- JMJD7 (jumonji domain containing 7)
- ZNHIT2 (zinc finger HIT-type containing 2)
- CRY2 (cryptochrome circadian regulator 2)
- CORO1A (coronin 1A)
- RETREG2 (reticulophagy regulator family member 2)
- CD40 (CD40 molecule)
- SEC63 (SEC63 protein translocation regulator)
- SPINK2 (serine peptidase inhibitor Kazal type 2)
- CDC42 (cell division cycle 42)
- OGT (O-linked N-acetylglucosamine (GlcNAc) transferase)
- DNPH1 (2'-deoxynucleoside 5'-phosphate N-hydrolase 1)
- ZNRF4 (zinc and ring finger 4)
- CMPK1 (cytidine/uridine monophosphate kinase 1)
- COPB2 (coat protein complex I subunit beta 2)
- SRGN (serglycin)
- INAVA (innate immunity activator)
- SSTR3 (somatostatin receptor 3)
- SQLE (squalene epoxidase)
- ZNF783 (zinc finger protein 783)
- IL27RA (interleukin 27 receptor subunit alpha)
- IL17RC (interleukin 17 receptor C)
- ADH5 (alcohol dehydrogenase 5 (class III), chi polypeptide)
- ERC2 (ELKS/RAB6-interacting/CAST family member 2)
- MELK (maternal embryonic leucine zipper kinase)
- CDHR1 (cadherin related family member 1)
- COX7B (cytochrome c oxidase subunit 7B)
- KNOP1 (lysine rich nucleolar protein 1)
- CRTC3 (CREB regulated transcription coactivator 3)
- RPL18 (ribosomal protein L18)
- FLAD1 (flavin adenine dinucleotide synthetase 1)
- FXYD7 (FXYD domain containing ion transport regulator 7)
- AHCYL2 (adenosylhomocysteinase like 2)
- ANGEL2 (angel homolog 2)
- BMAL1 (basic helix-loop-helix ARNT like 1)
- DDX27 (DEAD-box helicase 27)
- PDLIM1 (PDZ and LIM domain 1)
- ZFAND5 (zinc finger AN1-type containing 5)
- IDH3G (isocitrate dehydrogenase (NAD(+)) 3 non-catalytic subunit gamma)
- SPPL2B (signal peptide peptidase like 2B)
- ZZEF1 (zinc finger ZZ-type and EF-hand domain containing 1)
- RFPL2 (ret finger protein like 2)
- ADAM10 (ADAM metallopeptidase domain 10)
- CD68 (CD68 molecule)
- PGRMC1 (progesterone receptor membrane component 1)
- ZYX (zyxin)
- PODXL (podocalyxin like)
- ZSCAN12 (zinc finger and SCAN domain containing 12)
- SRC (SRC proto-oncogene, non-receptor tyrosine kinase)
